Actarit
Homo sapiens, Enrichr library LINCS L1000 Chem Pert Consensus Sigs

Set type: genes differentially expressed after treatment with a drug or compound
Resource: https://maayanlab.cloud/sigcom-lincs/#/Download

Up-regulated or higher (245):
BPHL, PLSCR4, ARMCX2, SRPX2, S100B, STEAP1, CD69, PCK1, SPRY2, PHLDA1, ABAT, CD200, REEP5, PI3, PTPRN2, BEX4, PLSCR1, ANPEP, SLIRP, FABP7, MT1H, S100A7, CGRRF1, CHMP1B, CRYZ,
FBLN5, SERPINA5, EAPP, KRT14, ADD3, ITM2C, NXT1, GOLT1B, TXNDC9, GRAMD1C, SLC2A10, FCGBP, ID4, GATM, AK4, IMPACT, TIMP3, PPBP, BHLHE41, ERAP1, SMAD2, ASH2L, CDO1, ROBO1, SERPINA3,
MSH2, CSPG5, MT1HL1, GINS1, PDE4B, PPIH, ABCB1, MRPL39, PSMB8, CHL1, NDC1, CRABP1, HSPA2, CDH2, IFIH1, NMRK1, CHI3L1, SCGB2A1, SPARC, DDX21, TSPAN31, CFI, SCYL3, WEE1, B4GALT6,
PIGP, MME, PECR, FAM107A, KRCC1, FAR2, HEY2, PTPRZ1, ATF3, HSPD1, CYP4A11, MAFB, CDKN1B, IL17RB, MIF, ERAP2, NEBL, MAOB, CDC42, TMEM38B, BCL2A1, UGT2B28, ERLIN2, TUBB2A, PMP2,
TRIM29, GLDC, CRIPT, CLEC11A, GAP43, PTX3, KLHDC8A, SCRG1, MNAT1, APOC2, PPIF, GALNT1, RGS2, LYPLA1, LSM1, HIGD1A, DOK5, PLP1, DPH2, PLGRKT, DMAC2L, SATB2, MT1F, BAALC, ARG1,
IMPDH2, RPA3, RFC3, PLS3, SRGN, PCNA, CDK1, CHEK2, LXN, KLK6, BEX1, IMPA1, IL15, AZIN1, TF, ICAM2, RPRD1A, COX7A2, RAP1B, GTPBP8, KHDRBS3, GMFG, CLDN10, FZD3, KRT5,
MARCKS, TTYH1, RMI1, TMT1A, EDNRB, BAMBI, CXCL8, EMP1, RBP1, VPS35, LMO2, SLC17A5, GAS1, CHEK1, ACTA2, PTN, PNO1, GPM6B, HTRA1, DHFR, THBS1, PSME1, PSMB9, NDRG2, EIF5A,
CKS2, SNRPG, MMP12, ABLIM1, BBOX1, IFRD2, PEG3, CAMLG, CRELD2, FGF1, C1QBP, TXN, F2RL1, PIPOX, GABRP, IFI27, KLK7, LMBRD1, PLPBP, LIPT1, TUBB2B, IQGAP2, ARL6IP1, ADIRF, TYRP1,
CNR1, MT1E, KRT23, OAT, PDGFRA, THBS2, MATN2, ACYP2, KLF2, PBK, SIRT5, CCNB1, FERMT1, TMEM176B, GCA, GBP1, ATP5MC1, LYRM1, CYCS, TXNL1, PADI2, ECM2, CD59, EGR3, CXCL12,
GSTO1, GGH, FOXG1, BMP7, UQCRH, EFHD1, DCN, MSRA, POLE2, DNAJB9, TMEM176A, SOX10, AHCY, ANXA1, NMI, MRPS16, LPL, PAH, UBE2C, IER3IP1

Down-regulated or lower (247):
ABCC10 ACACA ACIN1 ACSL1 ADARB1 ADIPOR2 ADRB2 AGR2 AGRN AKAP8L AKR1C2 AKT1 AMDHD2 AMIGO2 ANKRD10 ANXA3 APOD AR ARAP1 ARG2 ARID1A ARNT2 ATG4B ATP2A3 ATP9A
B4GALT3 BIK BMP4 BRD4 BSG C1QA CA12 CACNA2D2 CARD10 CAV1 CCDC86 CCR7 CD4 CD70 CDC34 CEACAM6 CELSR1 CFD CFTR CHGB CITED2 CKB CLEC16A CLGN CNPY3
COL4A5 COL4A6 CPA3 CST1 CTSL CUL7 CUX1 DBN1 DCLK1 DEGS1 DES DGCR2 DGKD DMXL2 DNAJB2 E2F2 EIF3B ELF4 ENO2 ESYT1 EXOC7 EXT1 F13A1 FAM50A FAM53B
FASN FBLN1 FBN2 FCMR FGG FIS1 FKBP4 FLNA FOXA1 FOXF1 FTH1 FUCA1 FZD2 FZD5 G6PD GABRE GCNT3 GDF15 GDI1 GNA11 GNAI1 GNAS GPNMB GPRC5A GSE1
GYS1 HMG20B HPN HSPB8 IGF2R IKZF1 IL7R INPP5A INPPL1 IRF8 ITGA3 ITK ITPR1 ITPR3 KANK2 KCNK3 KCNS3 KDM7A KLHDC10 KLHDC2 KLK2 KRT18 LAMA5 LBH LEF1
LIMCH1 LPCAT1 LSS LY6E MAGEA12 MAGEA3 MAGEA6 MAGEB2 MAN2A1 MAOA MAPKAPK2 MAZ MEST MET MICAL2 MLPH MMP1 MN1 MTCL1 MYH9 MYOF NAPA NBEA NBPF10 NDNF
NDRG1 NFATC3 NINL NIT1 NNMT NPC1 NUMA1 NUPR1 NVL NXN OSBPL10 P3H2 P4HB PAFAH1B1 PBXIP1 PCGF3 PDGFC PDLIM7 PGC PGGHG PHACTR2 PIEZO1 PILRB PLA1A PLAAT3
PLXND1 PMM2 PPARG PPP4R3A PRKCB PRKCZ PRSS8 PTP4A3 PXN PYGL RAB38 RAB8A RABEP2 RAC2 RBCK1 RBM4 REG1A RERE RHOF RIN2 RNF19B ROGDI RPL10 RXRA SCGB1A1
SCNN1A SDHA SEMA3C SETBP1 SFTPA2 SFTPB SFTPC SFTPD SH3BP4 SHB SLC29A1 SLC4A2 SLC6A8 SLC7A5 SLIT2 SMG7 SMTN SMYD3 SNAP25 SOCS1 SPOCK1 SPP1 SRRM2 SSX1 STK39
TAX1BP3 TBC1D16 TBC1D9 TBL1X TENT4A TES TFF1 TGFB1 TGFBI TGM2 TIMP1 TLN1 TMC6 TNS1 TOX3 TPSAB1 TPSB2 TRIB3 TSC2 USP3 ZNF318 ZNF586
